Gene set: Dynein-dynactin Motor Complex In Axonal Transport In Neurons In HD CHDI119
Species: Homo sapiens
Database: Enrichr library HDSigDB Human 2021
Set type: gene signatures collected for Huntington's disease research
Resource: https://www.hdinhd.org/

Genes (100):
- CAPZA3 (capping actin protein of muscle Z-line subunit alpha 3)
- HTT (huntingtin)
- KPNA6 (karyopherin subunit alpha 6)
- DCTN6 (dynactin subunit 6)
- TUBB2B (tubulin beta 2B class IIb)
- DCTN4 (dynactin subunit 4)
- DYNC1LI1 (dynein cytoplasmic 1 light intermediate chain 1)
- TUBA1A (tubulin alpha 1a)
- MAPK8IP3 (mitogen-activated protein kinase 8 interacting protein 3)
- NEFM (neurofilament medium chain)
- KLC1 (kinesin light chain 1)
- VIM (vimentin)
- ACTB (actin beta)
- DYNC1I1 (dynein cytoplasmic 1 intermediate chain 1)
- TUBA1B (tubulin alpha 1b)
- RILP (Rab interacting lysosomal protein)
- DYNC1LI2 (dynein cytoplasmic 1 light intermediate chain 2)
- MAPK1 (mitogen-activated protein kinase 1)
- KIF5B (kinesin family member 5B)
- TUBA3D (tubulin alpha 3d)
- TUBA1C (tubulin alpha 1c)
- MAPRE3 (microtubule associated protein RP/EB family member 3)
- SORT1 (sortilin 1)
- TUBB4A (tubulin beta 4A class IVa)
- OSBPL1A (oxysterol binding protein like 1A)
- DCTN2 (dynactin subunit 2)
- DYNLRB1 (dynein light chain roadblock-type 1)
- UBC (ubiquitin C)
- DYNLT3 (dynein light chain Tctex-type 3)
- MAPRE1 (microtubule associated protein RP/EB family member 1)
- TUBB3 (tubulin beta 3 class III)
- TUBA4A (tubulin alpha 4a)
- RAB7A (RAB7A, member RAS oncogene family)
- HAP1 (huntingtin associated protein 1)
- NTRK1 (neurotrophic receptor tyrosine kinase 1)
- AKT1 (AKT serine/threonine kinase 1)
- SPTBN2 (spectrin beta, non-erythrocytic 2)
- SNAPIN (SNAP associated protein)
- KIF5C (kinesin family member 5C)
- KPNA1 (karyopherin subunit alpha 1)
- KPNA2 (karyopherin subunit alpha 2)
- NGF (nerve growth factor)
- TUBB2A (tubulin beta 2A class IIa)
- KPNA4 (karyopherin subunit alpha 4)
- CAPZA1 (capping actin protein of muscle Z-line subunit alpha 1)
- KPNB1 (karyopherin subunit beta 1)
- KIF5A (kinesin family member 5A)
- CSNK2A2 (casein kinase 2 alpha 2)
- MAPK10 (mitogen-activated protein kinase 10)
- F8A3 (coagulation factor VIII associated 3)
- TUBA8 (tubulin alpha 8)
- DYNLL1 (dynein light chain LC8-type 1)
- NDE1 (nudE neurodevelopment protein 1)
- DYNC1H1 (dynein cytoplasmic 1 heavy chain 1)
- CDK5 (cyclin dependent kinase 5)
- TUBA3C (tubulin alpha 3c)
- F8A1 (coagulation factor VIII associated 1)
- TUBB4B (tubulin beta 4B class IVb)
- DST (dystonin)
- UBB (ubiquitin B)
- PAFAH1B1 (platelet activating factor acetylhydrolase 1b regulatory subunit 1)
- AKT3 (AKT serine/threonine kinase 3)
- DCTN1 (dynactin subunit 1)
- AKT2 (AKT serine/threonine kinase 2)
- CSNK2A3 (casein kinase 2 alpha 3)
- DYNLL2 (dynein light chain LC8-type 2)
- CSNK2B (casein kinase 2 beta)
- IPO5 (importin 5)
- NDEL1 (nudE neurodevelopment protein 1 like 1)
- RAB5A (RAB5A, member RAS oncogene family)
- DYNLT1 (dynein light chain Tctex-type 1)
- TUBAL3 (tubulin alpha like 3)
- PCLO (piccolo presynaptic cytomatrix protein)
- DCTN3 (dynactin subunit 3)
- CAPZB (capping actin protein of muscle Z-line subunit beta)
- NTF3 (neurotrophin 3)
- ACTR1B (actin related protein 1B)
- HDAC6 (histone deacetylase 6)
- KPNA3 (karyopherin subunit alpha 3)
- DYNLRB2 (dynein light chain roadblock-type 2)
- GSK3B (glycogen synthase kinase 3 beta)
- CSNK2A1 (casein kinase 2 alpha 1)
- BDNF (brain derived neurotrophic factor)
- TUBB6 (tubulin beta 6 class V)
- KLC2 (kinesin light chain 2)
- ACTR1A (actin related protein 1A)
- DCTN5 (dynactin subunit 5)
- TMEM108 (transmembrane protein 108)
- TNPO1 (transportin 1)
- DYNC1I2 (dynein cytoplasmic 1 intermediate chain 2)
- ACTR10 (actin related protein 10)
- BSN (bassoon presynaptic cytomatrix protein)
- MAPK3 (mitogen-activated protein kinase 3)
- F8A2 (coagulation factor VIII associated 2)
- TUBB1 (tubulin beta 1 class VI)
- NTRK2 (neurotrophic receptor tyrosine kinase 2)
- CPE (carboxypeptidase E)
- NTRK3 (neurotrophic receptor tyrosine kinase 3)
- CAPZA2 (capping actin protein of muscle Z-line subunit alpha 2)
- TUBB (tubulin beta class I)
